# CPC004 HT29 6H-gw 1929-10.0

Organism: Homo sapiens
Source: Enrichr library LINCS L1000 Chem Pert
Set type: genes differentially expressed after treatment with a drug or compound
Resource: https://clue.io/

Up-regulated or higher (19):
ZNF10, BLOC1S1, SKIC2, HESX1, DBP, CUL4B, DCK, CDK10, ACSL5, CUL5, BLNK, AMZ2, LMX1B, PROM1, FN1, CXCR3, MIF, MSH6, ARHGAP25

Down-regulated or lower (6):
- ACSF2 (acyl-CoA synthetase family member 2)
- AURKA (aurora kinase A)
- C2CD2L (C2CD2 like)
- CD84 (CD84 molecule)
- EPRS1 (glutamyl-prolyl-tRNA synthetase 1)
- HUNK (hormonally up-regulated Neu-associated kinase)
